BC-43-HJ69_10uM
Homo sapiens, Harmonizome dataset NIBR DRUG-seq U2OS MoA Box Gene Expression Profiles

Dose=10uM, Phenelzine, MAO Inhibitors targeting MAOA (Novartis, 3675)

Link: https://pubchem.ncbi.nlm.nih.gov/compound/3675
Set type: drug perturbation
Association: gene-drug perturbation associations by differential expression of gene following drug perturbation
Measurement: gene expression by RNA-seq

Increased expression (5):
C12orf57, RPL28, POLR2I, RPL35, MYL6

Decreased expression (2):
TMEM245, PAIP1
